Set: Aripiprazole
Species: Homo sapiens
Database: Enrichr library Proteomics Drug Atlas 2023
Set type: proteins whose abundance changes after treatment with a compound
Resource: https://www.nature.com/articles/s41587-022-01539-0

Up-regulated or higher (143):
- NAV3 (neuron navigator 3)
- NPHP1 (nephrocystin 1)
- SREBF1 (sterol regulatory element binding transcription factor 1)
- PECR (peroxisomal trans-2-enoyl-CoA reductase)
- BORCS5 (BLOC-1 related complex subunit 5)
- ADAM22 (ADAM metallopeptidase domain 22)
- TAF1L (TATA-box binding protein associated factor 1 like)
- ENSA (endosulfine alpha)
- H1-0 (H1.0 linker histone)
- FLNA (filamin A)
- FMNL1 (formin like 1)
- APOB (apolipoprotein B)
- MPV17L2 (MPV17 mitochondrial inner membrane protein like 2)
- DEPTOR (DEP domain containing MTOR interacting protein)
- NT5E (5'-nucleotidase ecto)
- STARD4 (StAR related lipid transfer domain containing 4)
- APOE (apolipoprotein E)
- PRELID1 (PRELI domain containing 1)
- LGALS3 (galectin 3)
- TPM4 (tropomyosin 4)
- HMGCR (3-hydroxy-3-methylglutaryl-CoA reductase)
- ZNF397 (zinc finger protein 397)
- CORO2B (coronin 2B)
- SLC49A4 (solute carrier family 49 member 4)
- PES1 (pescadillo ribosomal biogenesis factor 1)
- MERTK (MER proto-oncogene, tyrosine kinase)
- MCL1 (MCL1 apoptosis regulator, BCL2 family member)
- SDHAF4 (succinate dehydrogenase complex assembly factor 4)
- EPDR1 (ependymin related 1)
- SQLE (squalene epoxidase)
- HMOX1 (heme oxygenase 1)
- HMGCS1 (3-hydroxy-3-methylglutaryl-CoA synthase 1)
- NIBAN1 (niban apoptosis regulator 1)
- TSPAN3 (tetraspanin 3)
- AGPAT4 (1-acylglycerol-3-phosphate O-acyltransferase 4)
- ZNF623 (zinc finger protein 623)
- LRP1 (LDL receptor related protein 1)
- ARG2 (arginase 2)
- FKBP14 (FKBP prolyl isomerase 14)
- GRAMD4 (GRAM domain containing 4)
- MICA (MHC class I polypeptide-related sequence A)
- FGB (fibrinogen beta chain)
- MYH15 (myosin heavy chain 15)
- LARP6 (La ribonucleoprotein 6, translational regulator)
- SLC35F6 (solute carrier family 35 member F6)
- TACSTD2 (tumor associated calcium signal transducer 2)
- ELOVL6 (ELOVL fatty acid elongase 6)
- LAMC2 (laminin subunit gamma 2)
- TNFRSF6B (TNF receptor superfamily member 6b)
- NTSR1 (neurotensin receptor 1)
- ABHD3 (abhydrolase domain containing 3, phospholipase)
- TMC6 (transmembrane channel like 6)
- XRCC5 (X-ray repair cross complementing 5)
- RPL36A (ribosomal protein L36a)
- FOSL1 (FOS like 1, AP-1 transcription factor subunit)
- PAH (phenylalanine hydroxylase)
- PTTG1IP (PTTG1 interacting protein)
- FDFT1 (farnesyl-diphosphate farnesyltransferase 1)
- SPIN4 (spindlin family member 4)
- CYP4F11 (cytochrome P450 family 4 subfamily F member 11)
- F10 (coagulation factor X)
- MLXIPL (MLX interacting protein like)
- TIMM13 (translocase of inner mitochondrial membrane 13)
- JAK3 (Janus kinase 3)
- THSD4 (thrombospondin type 1 domain containing 4)
- LIMCH1 (LIM and calponin homology domains 1)
- ECM1 (extracellular matrix protein 1)
- SLFN5 (schlafen family member 5)
- MSRB2 (methionine sulfoxide reductase B2)
- TIMM22 (translocase of inner mitochondrial membrane 22)
- BLZF1 (basic leucine zipper nuclear factor 1)
- RPL26 (ribosomal protein L26)
- PEX19 (peroxisomal biogenesis factor 19)
- C4BPA (complement component 4 binding protein alpha)
- FYN (FYN proto-oncogene, Src family tyrosine kinase)
- LPIN1 (lipin 1)
- MVK (mevalonate kinase)
- FAM221A (family with sequence similarity 221 member A)
- MSMO1 (methylsterol monooxygenase 1)
- CYP51A1 (cytochrome P450 family 51 subfamily A member 1)
- TNFAIP3 (TNF alpha induced protein 3)
- TSSC4 (tumor suppressing subtransferable candidate 4)
- TTN (titin)
- PAQR7 (progestin and adipoQ receptor family member 7)
- SERPINB8 (serpin family B member 8)
- C7 (complement C7)
- PSME1 (proteasome activator subunit 1)
- KMT2B (lysine methyltransferase 2B)
- LUC7L2 (LUC7 like 2, pre-mRNA splicing factor)
- ADCY10 (adenylate cyclase 10)
- PTPN21 (protein tyrosine phosphatase non-receptor type 21)
- CALU (calumenin)
- CDC42EP3 (CDC42 effector protein 3)
- COX5A (cytochrome c oxidase subunit 5A)
- ENO1 (enolase 1)
- DHCR7 (7-dehydrocholesterol reductase)
- TFAP2E (transcription factor AP-2 epsilon)
- ABHD4 (abhydrolase domain containing 4, N-acyl phospholipase B)
- NR1D2 (nuclear receptor subfamily 1 group D member 2)
- NEK3 (NIMA related kinase 3)
- NDUFA11 (NADH:ubiquinone oxidoreductase subunit A11)
- PWWP3B (PWWP domain containing 3B)
- NEU1 (neuraminidase 1)
- GAS6 (growth arrest specific 6)
- DNAJB2 (DnaJ heat shock protein family (Hsp40) member B2)
- PLPP6 (phospholipid phosphatase 6)
- TBC1D20 (TBC1 domain family member 20)
- UPP1 (uridine phosphorylase 1)
- TICAM1 (TIR domain containing adaptor molecule 1)
- HPCAL1 (hippocalcin like 1)
- UBAP1 (ubiquitin associated protein 1)
- MID2 (midline 2)
- PCSK9 (proprotein convertase subtilisin/kexin type 9)
- ASNS (asparagine synthetase (glutamine-hydrolyzing))
- TMEM59 (transmembrane protein 59)
- S100A14 (S100 calcium binding protein A14)
- PRELID3B (PRELI domain containing 3B)
- TMEM135 (transmembrane protein 135)
- AMOTL1 (angiomotin like 1)
- DERPC (DERPC proline and glycine rich nuclear protein)
- VWA5B2 (von Willebrand factor A domain containing 5B2)
- HELB (DNA helicase B)
- ACSS2 (acyl-CoA synthetase short chain family member 2)
- ABCA3 (ATP binding cassette subfamily A member 3)
- CEP63 (centrosomal protein 63)
- GAS2L1 (growth arrest specific 2 like 1)
- OBSL1 (obscurin like cytoskeletal adaptor 1)
- DES (desmin)
- IDI1 (isopentenyl-diphosphate delta isomerase 1)
- SLC39A7 (solute carrier family 39 member 7)
- LDLR (low density lipoprotein receptor)
- GJB3 (gap junction protein beta 3)
- MLH3 (mutL homolog 3)
- SUCO (SUN domain containing ossification factor)
- FAM219B (family with sequence similarity 219 member B)
- TAF10 (TATA-box binding protein associated factor 10)
- ABHD2 (abhydrolase domain containing 2, acylglycerol lipase)
- CDC42EP2 (CDC42 effector protein 2)
- ONECUT3 (one cut homeobox 3)
- FGFBP1 (fibroblast growth factor binding protein 1)
- CD63 (CD63 molecule)
- ACTN3 (actinin alpha 3)
- RAB5IF (RAB5 interacting factor)

Down-regulated or lower (147):
ACAD10, ADM, AKR1C3, ALKBH1, ALKBH7, APBA3, ARHGEF26, ARHGEF39, ASAH1, ATL1, AURKA, AURKB, CASZ1, CCDC138, CCNA2, CCNB1, CCNB2, CDC20, CDK6, CFAP58, CHST7, CIAO2B, CLN3, CLN5, CLSTN3,
COA5, COBL, COQ7, CPD, CREBZF, CTNNAL1, CUBN, CYB561, DCBLD1, DHRS3, DKK1, DMAC2L, DONSON, EFCAB14, ELF3, ENC1, FBXL4, FCHSD1, GEN1, GINS2, GPATCH4, GREB1, GTF3C6, HIF1A, HOXB4,
JMJD4, KDM3A, KDM4B, KIF18A, KIF20A, KIF22, KLHL2, LMBRD1, LMOD1, LYRM1, MALRD1, METTL17, MIB2, MRFAP1, MRM2, MTFMT, MTFR2, MTRF1L, MYC, MYDGF, N4BP2L2, NAAA, NARF, NDUFAB1, NET1,
NFKBIE, NSUN3, ODC1, PARPBP, PCLAF, PKMYT1, PLIN2, PLK1, PLSCR1, PPIE, PPTC7, PSMB10, PTTG1, PUSL1, RNF220, RNF26, RPUSD1, RRM2, RSAD1, RUBCN, RXYLT1, SAMTOR, SCARA3, SDHAF3, SETD5,
SH3BP4, SHCBP1, SHQ1, SIAH1, SLC10A4, SLC29A2, SLC35F3, SLC43A2, SLC43A3, SLC7A2, SNAP47, SPATA20, SPPL2B, SYTL3, TEP1, TIGD2, TK1, TMEM131L, TMEM248, TMEM67, TMEM70, TMLHE, TNKS, TOP2A, TOR4A,
TPX2, TSPAN31, TTYH3, TXNRD3, TYMS, UBE2S, VKORC1L1, VSIR, WDR25, WDR90, WHAMM, WNT10B, WSB1, ZDHHC2, ZFP64, ZNF268, ZNF33A, ZNF496, ZNF566, ZNF57, ZNF594, ZNHIT2
